Set: Ferulic acid_NCI-H1792
Species: Homo sapiens
Database: Harmonizome dataset Tahoe Therapeutics Tahoe 100M Perturbation Atlas
Description: Ferulic acid perturbation in NCI-H1792 cell line (Tahoe Therapeutics)
Set type: drug perturbation
Association: gene-drug perturbation associations by differential expression of gene following drug perturbation
Measurement: gene expression by RNA-seq

Increased expression (100):
GRB10, SMAD3, TRIO, NAV2, FAM20C, VEGFA, ITPR1, PDE4D, SDK1, MYH9, AGAP1, PRELID2, MAP4K4, HNRNPA1, FAM13A, ABCA1, CDH13, GPRC5A, EEF2, DOCK5, FNDC3B, EFNA5, HIF1A, ANKRD11, NHS,
HIVEP2, MACF1, FLNB, NDRG1, ATXN1, RICTOR, CEP250, GALNT18, SEPTIN9, APP, RUNX1, CAMK1D, NAMPT, SLC6A6, DYNC1H1, BHLHE40, ZFAND3, UBR4, ATP13A3, PSD3, RERE, TNIP1, DSCAM, CNOT12, KCNMA1,
UBR5, NPC1, ABTB2, PFKP, TGM2, EIF3B, USP34, NGLY1, HUWE1, GBE1, EGFR, NPAS2, IGF1R, RPL3, EEF1A1, NBAS, YEATS2, RBM39, LIMCH1, EXT1, SHB, CCNY, CACNA2D3, FLNA, OGA,
MAGI2, JARID2, DIP2C, AKAP13, LRMDA, MLPH, DST, CTNNBL1, TBC1D22A, RAD51B, SAMD4A, SIPA1L1, ADAMTS14, APBB2, SUN1, MYO1B, OS9, LOXL2, ITGB1, RBMS3, AMPD3, RAB8B, NFAT5, HIVEP3, ESYT2

Decreased expression (100):
GAPDH, VIM, FTL, HSPA5, TMSB10, HSP90B1, RPLP1, MT2A, LOX, COXFA4L3, FTH1, IER3, ERO1A, MARCKS, PTMA, S100A6, CD55, HMGA1, RPS19, RPS6, SOS1, SCD, RPL35A, BASP1, TPT1,
PCBP2, RPL34, EIF1, LMAN1, RPS24, PNRC1, ZFP36L1, MAP1B, DDIT3, VDAC1, BTG1, LOC102724023, S100A10, BLZF1, GNAS, SERPINE1, FOSB, LGALS1, RPL28, EDIL3, LDHA, ANKRD28, RPS21, RPLP2, RPL32,
PFN1, PLIN2, MYADM, EGR1, ABL2, UBC, RPS16, S100A9, CCNI, RPL19, RPS8, SLC38A1, RPS25, NUCKS1, RPS5, TMEM263, FOS, PDIA3, RPL12, PHLDA1, IFITM3, MAP1LC3B, TXNIP, HILPDA, ARF4,
RPS29, B2M, HSP90AB1, RPL27A, KDM5B, CYP1B1, NCOA7, SEC24A, SYAP1, BSG, SRGN, KDM2A, RIOK3, GSTP1, HSPD1, TIMP1, RPS14, RPS13, RPL31, POTEF, RPL36, IFI16, CLEC1B, RNF24, RPS20
